# PPP2R3B

Organism: Homo sapiens
Source: CM4AI KOLF21J CRISPRi Gene Perturbation Atlas, Harmonizome

Up-regulated genes (250):
ACKR1, INPPL1, CATSPER3, ITGB7, CFAP54, IP6K3, MAGEC2, EPHA5, RUNX3, RALBP1, PCDHB10, MAP4, ZNF580, FGF23, PSORS1C1, CHRD, ANXA8, PRSS38, MAGED4, CARD18, ZIC4, PRRG2, PVRIG, C4BPA, COL19A1,
LCN15, NPFF, LHX8, AGXT2, OR56A3, IL12RB1, PRSS55, HORMAD1, ARC, KIAA1755, ESPNL, SLC17A6, SLC35D3, KCNJ9, BIN2, CEACAM16, MYBL1, NHP2, CYP2E1, P2RX3, SLC7A9, DHRSX, CATSPERT, VXN, HES7,
AJM1, APOA2, RASA4, MRGPRE, POT1, TAS2R46, UBE2K, C8orf33, SIX2, APOL3, LMO2, UTS2R, ADGRG7, GDPD3, GAS1, SMIM43, ZNF703, TSLIG3A, MCM7, UTS2, FOLH1, NTN5, PIP, MILR1, RHCE,
ALOX15B, ARL6IP1, CST11, KLHL22, FAM90A1, CLDN9, KCNRG, GPRC5A, LANCL3, ACTR2, ZNF266, AMDHD2, PDE4D, ZMYND10, KHDRBS3, OLFML2A, LIX1, GNG3, C1orf167, UMOD, GGT6, C17orf107, MYBPC3, TLR3, KCTD4,
WNT16, SPP2, NUTM2E, SLC6A6, CRYBB2, KPNA3, SNRPA1, SRR, MAPRE2, WDR38, LTB, BATF, CIMIP5, CD28, PEAK3, GFI1B, CBLN3, CACNA2D4, REN, COLEC10, FAM9B, RTP4, PLIN3, SLC9A2, WAS,
BRDT, ETS1, FPR3, EPS15L1, LAMB4, TEX36, ADAM2, OTUD6A, SLC22A24, PCDHB6, CRYAA, FGF2, MYPN, NOTCH2NLB, SLC5A7, CIROZ, RRP7A, MUC20, EDRF1, TRIM15, C10orf105, PNLIPRP2, PDC, PDE6A, CNTNAP4,
COBL, SRD5A2, PDCD7, FAM181B, TRIM60, PABPC1L2B, CLXN, ETV2, AKR7A3, IGF2, CRTAM, ITGB2, TP73, TRPM5, SLC7A1, CRYGB, S100Z, PDCD1, P2RY6, GYPB, MLXIPL, GPR149, INHBB, SLC22A14, PAPOLB,
C19orf67, CFAP47, TRIM50, U2SURP, DYDC1, RTL5, EXOC3L4, PTCRA, NKX6-1, SOWAHB, NOX1, LCN9, EDN3, ALPG, ZNF669, CALML6, OCM, GSTT4, DNAH2, MS4A15, SLC38A8, CRYBG3, TRIM34, GJD2, NANOS1,
ELAVL3, SMIM38, TEX12, PCDHGA9, ANGPTL5, OTX1, KDM4B, CIMIP2B, SSTR1, MYO1H, KCNC2, TUBA3D, ZBED6, GCNT3, ID3, EFCAB3, CCDC194, PSG6, GDNF, TRPV6, APOBEC4, CENPQ, KCNT1, CTSS, TNFSF15,
ASPA, B4GALNT1, KCNF1, KLHL24, CEMP1, CD274, FOXC1, UBA7, ADH1A, CTHRC1, CCDC159, SLC36A3, KISS1, PGBDF, MR1, OTULINL, TRIM29, NANOS2, C20orf204, F11, PKD2L1, TMEM150B, KLF17, ZMYND12, MS4A4E
